HLA-A
Homo sapiens, Harmonizome dataset CM4AI KOLF21J CRISPRi Gene Perturbation Atlas

major histocompatibility complex, class I, A. HLA-A belongs to the HLA class I heavy chain paralogues. This class I molecule is a heterodimer consisting of a heavy chain and a light chain (beta-2 microglobulin). The heavy chain is anchored in the membrane. Class I molecules play a central role in the immune system by presenting peptides derived from the endoplasmic reticulum lumen. They are expressed in nearly all cells. The heavy chain is approximately 45 kDa and its gene contains 8 exons. Exon 1 encodes the leader peptide, exons 2 and 3 encode the alpha1 and alpha2 domains, which both bind the peptide, exon 4 encodes the alpha3 domain, exon 5 encodes the transmembrane region, and exons 6 and 7 encode the cytoplasmic tail. Polymorphisms within exon 2 and exon 3 are responsible for the peptide binding specificity of each class one molecule. Typing for these polymorphisms is routinely done for bone marrow and kidney transplantation. Hundreds of HLA-A alleles have been described. [provided by RefSeq, Jul 2008] (NCBI Entrez Gene Database, 3105)

Set type: gene perturbation
Association: gene-gene perturbation associations by differential expression of gene A following perturbation of gene B
Measurement: gene expression by RNA-seq

Increased expression (257):
NKPD1, TAS1R1, IFIT1B, BDKRB2, KLK5, SFRP5, CACNA1F, LCNL1, BTN1A1, MLANA, CSAG3, CD38, SLC9A2, KLHL1, KIF19, UTS2, BRDT, FNDC1, RAG2, CIMIP4, TAS2R5, MS4A15, PTGER3, CNTFR, ABCA10,
TGFB3, RIPPLY2, BSND, LRRD1, FPR2, PLIN1, SYCP2, OR11H4, SRMS, CD1C, SDR9C7, NRN1, LAPTM5, SRL, GPR75, FGD2, TRIM17, SIRPB1, RSPO1, ASPA, ADAD2, FHL5, ENTHD1, OTUD6A, ABCG5,
TNS4, MEIKIN, SLC37A2, TUBB8, ASB12, PCDHB8, HES7, NOD2, ARSI, CYP4A11, FOXR1, PLCH2, DMRTC1B, ASB17, ANKK1, COXFA4L3, ERVW-1, ALDOB, BEND2, ACER1, ELOVL3, WDR64, TSPAN1, SPATA22, CFC1,
GATA5, DERPC, CCN5, EXOC1L, FAM240A, WASL-DT, SMIM45, C20orf204, H3-7, CFAP299, TERB2, CLXN, CCDC198, LTF, LTA, DSG1, FAM43B, CRLF2, C4orf17, DMP1, NKX2-5, CAPN14, RAB44, IL12RB1, ATP13A5,
THPO, C3orf80, PCDHGC5, FGFBP1, STARD6, ARHGAP15, CDSN, ARMS2, PIWIL3, NPIPB9, ANXA13, LOC124901872, PVRIG, BMP3, POPDC2, MLC1, KCNJ15, NUTM2F, CARD6, TBC1D26, FZD1, PGR, GPR61, GLOD5, CD27,
IL37, TRAF3IP3, PPP1R3G, SH2D1B, OR10G3, ADRA1B, DNAJC22, ARGFX, PRSS57, SCGB1A1, OR3A3, ARR3, NCR3, KISS1, ALDH3B1, SMR3B, IL1B, COX7B2, MUC16, TG, OR56A3, TBPL2, OTOP2, STAB1, C22orf15,
KRT3, SPZ1, GFI1B, DMRT1, BCO1, GSC2, OR5A2, EBI3, C2orf78, EMCN, AIPL1, ALDH8A1, ATAD3C, BOLA2, EVPL, SFTA2, ITIH6, PRR22, EOMES, ACADL, NEUROD4, IRX3, CSF1R, TRIM29, AMPD1,
CD34, PTGS1, TM4SF19, CD3E, SPHK1, LPIN3, KLHDC1, ADORA2B, PMP22, CACNA1G, MSH3, SPHK2, PLXNA4, SLC5A4, ADGRG3, SETD3, RASL11A, CFAP141, MUC6, ADTRP, IDH3G, FAM181B, LARGE1, GLB1L2, SCN5A,
GPR3, RABGGTB, ZNF331, SNED1, IFTAP, ARHGAP5, ZNF185, TINAGL1, SHISAL2B, GEN1, C14orf39, PDE12, PSMB9, DTX3L, AXL, TSPAN7, BRF1, TTI2, ADGRB2, PPL, UNKL, TOMM70, GJB5, SLC4A7, ZFP62,
F2, SCRT2, LTBP2, RSPH10B2, HSPBP1, TMEM31, KLRF1, LRP1, COA3, MYSM1, ITGA5, ZFYVE27, TMEM50A, TPRA1, PCNX2, ASB7, CDCA5, SAE1, TGOLN2, DHX8, FAM20B, ENTPD5, PLEKHH2, WDR1, ENTPD2,
ERN2, C12orf43, CTR9, PMF1, HDAC5, CALN1, CD72

Decreased expression (111):
- BAIAP3 (BAI1 associated protein 3)
- DKK2 (dickkopf Wnt signaling pathway inhibitor 2)
- SEMA7A (semaphorin 7A (JohnMiltonHagen blood group))
- CCNP (cyclin P)
- TICAM1 (TIR domain containing adaptor molecule 1)
- GOLGA6L4 (golgin A6 family like 4)
- ZIC4 (Zic family zinc finger 4)
- SLC67A1 (solute carrier family 67 member 1)
- KMO (kynurenine 3-monooxygenase)
- MPZL2 (myelin protein zero like 2)
- DISP2 (dispatched RND transporter family member 2)
- IRF8 (interferon regulatory factor 8)
- KCTD4 (potassium channel tetramerization domain containing 4)
- PNMA6A (PNMA family member 6A)
- PRSS21 (serine protease 21)
- ITIH4 (inter-alpha-trypsin inhibitor heavy chain 4)
- HRH4 (histamine receptor H4)
- HES4 (hes family bHLH transcription factor 4)
- RASA4B (RAS p21 protein activator 4B)
- MRPL53 (mitochondrial ribosomal protein L53)
- GAGE10 (G antigen 10)
- TEX46 (testis expressed 46)
- CFAP157 (cilia and flagella associated protein 157)
- PDF (peptide deformylase, mitochondrial)
- PTH2 (parathyroid hormone 2)
- CRHR1 (corticotropin releasing hormone receptor 1)
- GC (GC vitamin D binding protein)
- WFDC8 (WAP four-disulfide core domain 8)
- SMPD1 (sphingomyelin phosphodiesterase 1)
- DUSP13B (dual specificity phosphatase 13B)
- CFAP90 (cilia and flagella associated protein 90)
- BCAN (brevican)
- ITGB1BP2 (integrin subunit beta 1 binding protein 2)
- PSMD13 (proteasome 26S subunit, non-ATPase 13)
- ECRG4 (ECRG4 augurin precursor)
- RAD17 (RAD17 checkpoint clamp loader component)
- NSA2 (NSA2 ribosome biogenesis factor)
- POLN (DNA polymerase nu)
- FAM110D (family with sequence similarity 110 member D)
- TRIM68 (tripartite motif containing 68)
- ARID5A (AT-rich interaction domain 5A)
- ZNF407 (zinc finger protein 407)
- GTF2E2 (general transcription factor IIE subunit 2)
- EHD3 (EH domain containing 3)
- TMEM200C (transmembrane protein 200C)
- PCDHA5 (protocadherin alpha 5)
- FABP6 (fatty acid binding protein 6)
- ZNF765 (zinc finger protein 765)
- MYC (MYC proto-oncogene, bHLH transcription factor)
- TMOD2 (tropomodulin 2)
- EIF1AX (eukaryotic translation initiation factor 1A X-linked)
- ZSCAN23 (zinc finger and SCAN domain containing 23)
- ZNF639 (zinc finger protein 639)
- PPM1K (protein phosphatase, Mg2+/Mn2+ dependent 1K)
- IL17RC (interleukin 17 receptor C)
- CHP1 (calcineurin like EF-hand protein 1)
- NICOL1 (NELL2 interacting cell ontogeny regulator 1)
- NXPH2 (neurexophilin 2)
- BUD23 (BUD23 rRNA methyltransferase and ribosome maturation factor)
- THBS1 (thrombospondin 1)
- SIK2 (salt inducible kinase 2)
- AARS1 (alanyl-tRNA synthetase 1)
- BICDL2 (BICD family like cargo adaptor 2)
- ARL2 (ARF like GTPase 2)
- CREB3L2 (cAMP responsive element binding protein 3 like 2)
- SPOUT1 (SPOUT domain containing methyltransferase 1)
- LIME1 (Lck interacting transmembrane adaptor 1)
- ZNF446 (zinc finger protein 446)
- NR1D1 (nuclear receptor subfamily 1 group D member 1)
- FOSL2 (FOS like 2, AP-1 transcription factor subunit)
- SLC12A5 (solute carrier family 12 member 5)
- GRPR (gastrin releasing peptide receptor)
- RCN2 (reticulocalbin 2)
- TGDS (TDP-glucose 4,6-dehydratase)
- STXBP4 (syntaxin binding protein 4)
- PLEKHA3 (pleckstrin homology domain containing A3)
- TMEM258 (transmembrane protein 258)
- C1QTNF7 (C1q and TNF related 7)
- FBXO4 (F-box protein 4)
- GPM6A (glycoprotein M6A)
- NOL3 (nucleolar protein 3)
- MYO7A (myosin VIIA)
- CCK (cholecystokinin)
- LGR5 (leucine rich repeat containing G protein-coupled receptor 5)
- DPF3 (double PHD fingers 3)
- ETFB (electron transfer flavoprotein subunit beta)
- GRIK5 (glutamate ionotropic receptor kainate type subunit 5)
- POT1 (protection of telomeres 1)
- CACNA2D3 (calcium voltage-gated channel auxiliary subunit alpha2delta 3)
- PALLD (palladin, cytoskeletal associated protein)
- APCDD1L (APC down-regulated 1 like)
- NENF (neudesin neurotrophic factor)
- CELF4 (CUGBP Elav-like family member 4)
- HLA-A (major histocompatibility complex, class I, A)
- RBBP7 (RB binding protein 7, chromatin remodeling factor)
- ZFPL1 (zinc finger protein like 1)
- ARFGEF3 (ARFGEF family member 3)
- FAM3C (FAM3 metabolism regulating signaling molecule C)
- USP31 (ubiquitin specific peptidase 31)
- PTPRE (protein tyrosine phosphatase receptor type E)
- DENND2C (DENN domain containing 2C)
- ARHGEF4 (Rho guanine nucleotide exchange factor 4)
- PFAS (phosphoribosylformylglycinamidine synthase)
- SDF2L1 (stromal cell derived factor 2 like 1)
- MLYCD (malonyl-CoA decarboxylase)
- UQCR11 (ubiquinol-cytochrome c reductase, complex III subunit XI)
- POLR2M (RNA polymerase II subunit M)
- EEF1E1 (eukaryotic translation elongation factor 1 epsilon 1)
- KARS1 (lysyl-tRNA synthetase 1)
- UQCRHL (ubiquinol-cytochrome c reductase hinge protein like)
- FANCG (FA complementation group G)
